Cell-essential genes in UACC-257
Homo sapiens, BioGRID ORCS

To identify gene hits at an FDR < 0.05, ORCS estimated FDRs for the CERES Avana dataset using customized gold-standard positive and negative sets of genes. The custom positive set included genes essential in at least 90% of cell lines in both the CERES Avana dataset (PMID:29083409) and the 10 lines included in Bertomeu et al. (PMID:29038160). The custom negative set included genes essential in zero cell lines from one of the two datasets and in <=10% of the other dataset.

Cells: UACC-257 (Melanoma Cell Line)
Setup: Timecourse, 21 Days
Phenotype: cell proliferation
Library: Avana (CRISPRn, knockout, Cas9)
Format: Pool, negative selection
Genes scored: 17670
Analysis: CERES
Hit criterion: Score.2 (FDR) < 0.05
Study: Meyers RM (2017), PMID 29083409

Hits (1758):
RAN, PSMD7, SNRPF, SNRNP200, YRDC, PSMA1, SARS1, EEF2, EIF2S1, MED30, PRELID1, YARS1, RRM1, BUB3, RPL4, DBR1, RAE1, RPL37, PSMB3, KPNB1, RPL23, CDC45, WEE1, SNRPD1, PSMB6,
TARS1, PSMA6, CDC123, CCT3, PSMD14, WDR43, ANKLE2, LUC7L3, GUK1, KIF11, TXNL4A, RNGTT, POLR3A, PSMA3, PHF5A, SMU1, ETF1, TBC1D3C, TUBGCP2, ESPL1, RPS13, PSMA7, MYC, ATP6V0C, SRSF7,
WDR82, VPS25, HNRNPK, PRPF8, GSPT1, DTYMK, CCND1, RPS11, KARS1, POLR2L, TAF6, RPL12, SS18L2, AARS1, RPS20, TRNT1, RPL14, RRM2, COPB2, NIP7, RUVBL1, MAK16, FAU, FARSB, DYNC1H1,
PSMB4, DTL, U2AF1, MMS22L, XPO1, PUF60, TRMT112, CDCA8, PSMD4, CDC16, RPL27, TBC1D3H, RPL7, SNRPE, RPA1, POLR2E, AIRIM, CDK1, PRIM1, GINS2, POLR2J, INTS9, VCP, UTP15, POLR3H,
DNAJC17, XAB2, INTS11, RPS15A, CDC23, DONSON, RRP12, PSMB5, RACK1, ATP6V1B2, SRSF2, PCNA, NUTF2, NARS1, PRPF31, UTP4, NEDD1, PRPF19, DDX55, NCAPG, BIRC5, EIF3I, SNRPB, NACA, ANAPC11,
ATP6V1F, DHX37, RPL3, POLE, PRKRA, PSMA2, ATP6V0B, RPS6, ACTL6A, RPL11, PRPF6, ATP6V1A, DHDDS, SMC2, SF3A2, DDX49, SF3A1, TUBB, TOP2A, HARS1, UBTF, PSMA5, NSF, POLR2C, NHLRC2,
NUS1, RSL24D1, TXN, MASTL, SOX10, EMC3, PRPF38A, SRP54, DPAGT1, CLTC, NUDT21, CCT4, SRSF3, SF3B4, PSMC6, NOP58, MTBP, RBM8A, SPC24, COPA, CIAO3, RPL27A, LSM2, SEC13, EIF3E,
CPSF4, ARL2, SF1, MED11, EIF3CL, SUPV3L1, PDRG1, RPS19, UTP20, DNM2, DDB1, SMC4, H3C15, CDK7, UBR4, RPLP0, CKAP5, PLK1, ATP6V1G1, WDR75, RPL5, RPL24, PAFAH1B1, EIF5, ECD,
RPS16, UBL5, DUT, NCBP2, POLR3K, BRF2, GPN2, IK, CHAF1B, PTPN23, RPL18, POLR1C, PSMD3, CHEK1, HAUS1, SAP30BP, RPL9, LTO1, UPF2, RBM25, SFPQ, HSPA9, POLR2A, POLR2I, RFT1,
DDX56, TCP1, WDR7, RPS9, RPP21, SRSF11, GPN1, URB1, RABGGTA, ALG2, CIAO1, XRCC6, NELFB, IPO7, WDR55, RPS29, ECT2, INTS3, ERH, SPOUT1, CWC22, SOD1, GBF1, BUD31, RPS12,
MVK, PHB1, CCT5, TUT1, CEP43, HSPE1, SNU13, NFS1, HNRNPC, SNAPC1, OSGEP, COPS6, MRPL21, NDC80, RAD21, RBM22, ORC6, RPL8, PSMD13, RCC1, GINS3, DYNLRB1, FBL, SMG1, COPS5,
RNPC3, RPA3, MARS1, NEDD8, EXOSC4, CTCF, TRAPPC3, CRCP, RPLP2, YPEL5, RUVBL2, ARIH1, ALG11, TRRAP, SDE2, EIF4A3, PPA1, CHD4, MED22, ATP1A1, UBE2M, RPL19, COPB1, TNPO3, SNRPG,
SOD2, CCT2, RPL10A, RBM17, MCM2, POLE2, PSMD1, SF3B1, NOC3L, CNIH4, MDN1, MED1, RPS15, DHPS, HSPA5, NCBP1, ATL2, CDK9, SNRPC, SNAPC5, ZMAT2, BMS1, CDIPT, PMPCA, MIS18A,
MTREX, RPL18A, RABGGTB, RPL7A, RPS28, LSM8, NAA50, AURKB, ELP5, PRC1, USP36, DCTN5, ISCU, SEC61A1, CDC27, ILF3, CPSF1, SNRPD2, NVL, HMGCS1, TAF1C, ARMC7, SBNO1, PPP1R8, ANAPC2,
SUPT6H, CENPK, CSE1L, CNOT3, RPL31, SNRPA1, RPS3A, GRPEL1, WBP11, SF3B5, EIF3G, PSMC5, PMPCB, RPS17, CARS1, MRPL10, PGD, RMP64, DHX15, RBBP8, IMP3, POLR2B, NUF2, VPS28, SUPT5H,
ANAPC4, DYNC1I2, CENPW, PFDN2, CDC5L, PELP1, QARS1, ISY1, INCENP, MAT2A, PSMA4, THAP1, NOB1, PSMD2, ATP2A2, BUD23, LRR1, RFC2, MDM2, YKT6, SAE1, PWP2, TSR1, BRIX1, AP2M1,
NRF1, KCMF1, SNRNP35, TAF5, CDC42, PAXBP1, RPL17, HNRNPH1, TINF2, GGPS1, NUP93, PPP6C, HIRA, EIF1AD, KIF23, RPS3, WDR5, PCBP1, ELP6, CDC37, IPO9, TIMM10, RPS24, TSEN2, POP5,
KIF18A, NUP205, SF3B3, SNRNP70, GINS1, BUB1B, SCAP, PABPN1, NDUFS5, ELOB, CLP1, HNRNPU, NAPA, WDR12, YARS2, CDC7, GPN3, TTC27, ZPR1, SBDS, TIMELESS, SLU7, EIF2B3, UBE2N, CLNS1A,
U2SURP, RPS14, NXF1, POLR3B, ELP3, PAM16, MRPS23, PCBP2, COPS4, COPZ1, RPL23A, RPL34, SMARCB1, POLD1, TAF7, RPP40, PDCD6IP, CRLS1, TAMM41, UBR5, PSMC3, PSMD6, PRELID3B, RPS8, RPS25,
DDX41, TONSL, PDCD11, TANGO6, CIAO2B, RPAIN, SLC25A3, PPWD1, MED6, DDX23, MAPK1, ST20-MTHFS, MCM5, PSMG4, RIOK2, YJU2, EIF3A, WDR70, RACGAP1, CDC20, GTPBP4, PTPA, POLR1E, SMC3, HEATR1,
SNW1, CENATAC, DAD1, BRD4, NOC4L, TPX2, KIN, SRP72, MRPL43, TBCB, MRPL18, TMED2, TRAPPC11, JAZF1, EPRS1, EIF4E, ROMO1, RRN3, BRAF, NOP56, SNF8, RBM48, CACTIN, TMA16, CSTF1,
GARS1, TCOF1, MOG, PSMB1, PPP1R2, CCDC174, NOP2, EIF3B, TRAPPC8, RBM14, CHMP5, BANF1, PFDN6, EIF3M, PYROXD1, PSMD11, IMP4, SMN2, PRMT1, PSMB2, RPS27A, SMG6, MRTO4, POLR2D, TMED7,
SEC61G, ATP5F1B, RPL15, PDCD2, PLK4, UFD1, NUP43, DHX33, POTEG, NOL8, MCM7, WDR18, TERF1, VHL, CCNA2, MIS18BP1, NOL6, SAP18, GEMIN5, POLD3, HAUS6, GTF2A2, NUP133, UTP3, MCM4,
HYPK, CHAF1A, GNL2, ZNF207, EMC7, FCF1, PPP4C, SYS1, HAUS5, CMPK1, PRPF38B, LRPPRC, SF3B2, SRP14, EIF3D, DCTN6, GTF2B, CHMP4B, SNRNP25, SF3A3, SSRP1, TOMM40, NMD3, DDX54, EXOSC8,
INTS4, MTPAP, IARS2, MRPS21, ACO2, SRP68, KAT8, RSL1D1, MRPL33, RPP14, ATP6V1E1, RNF4, GINS4, SSU72, PELO, PPP2CA, DHX8, CHMP2A, TARS2, PSMB7, FBXO5, SNUPN, WARS1, COPG1, RRS1,
CRNKL1, EIF4A1, ISCA2, SFSWAP, TSG101, EIF2B2, LSM7, EXOSC2, EEF1A1, ZBTB11, RPN1, CHMP6, NUP214, IARS1, INTS6, NUP160, AURKA, EIF2B1, NUP85, RANGAP1, UBA2, SPC25, NOL10, POLR1B, CAP1,
EP400, ACTR6, FOXD4, CFAP298, LYRM4, EMC1, POLR3E, RPL35, TBCD, RPAP1, HAUS4, MRPS6, SYF2, PPAN, CDAN1, CCNH, PPP2R2A, TFRC, INTS5, FAM25G, CDT1, SRBD1, RPS18, RPL32, MARS2,
GMPPB, HYOU1, TARDBP, RPL38, U2AF2, USP5, SENP6, EXOSC10, RPL6, BCLAF1, RPP30, SRFBP1, EXOSC6, FERMT2, UBE2I, SNAPC3, POLR3F, ABCE1, TBCC, INTS8, LARS1, ZNF830, MRPL16, NPLOC4, MED7,
H2BC11, NOTCH2NLA, RIOK1, ELP1, DDX59, NIFK, DNM1L, ZMAT5, FNTB, SUPT16H, CDC6, MRPL12, ZBTB17, IFITM3, HINFP, EIF1, POLR1A, NUP88, ZNG1B, MAGOH, USP8, MED19, HAPSTR1, CHCHD4, EIF2B5,
729574, MEPCE, TUBA1C, BYSL, BANP, KRI1, MRPS11, PSMG3, SURF6, TICRR, TRIAP1, ELL, RPL37A, PAK1IP1, PMF1, CCT8, PRMT5, EFTUD2, ITGAV, ARCN1, KTI12, FMC1-LUC7L2, TOMM22, PREB, SNAPC4,
MED4, CPSF2, RPF2, MTOR, NOP16, HAMP, MBTPS1, SLC39A7, MED8, SPATA31A6, TBCA, TAF8, DUSP4, ELOA3BP, NSA2, RBBP5, DDX51, GTF2E1, OTOP1, MED17, RNMT, ADSL, NOP10, DENR, NAT10,
VPS41, NRDE2, USP7, HDAC3, PFDN1, PSMC2, IPO11, EIF6, UBE2L3, NOL9, IRF4, MAU2, SOX9, CUL1, LSM6, SNRNP27, EIF3F, SMG5, PLRG1, PES1, EIF5A, SASS6, PGAM1, SNIP1, PRPF4,
DDX10, DDX20, INTS1, ALG1, PPARGC1B, SACM1L, NAE1, SCD, MRPS5, POLR2G, RPL36, ANKRD20A2P, POLR2H, COX7C, NCAPG2, MED9, RPL13, ACTR8, ATP5MF, NOP14, LTV1, NMT1, COPS8, ANAPC5, ZBTB35,
YY1, DDX21, CPSF6, GMPS, PCF11, ZNHIT2, SCFD1, VMP1, MRPL41, PSMD12, SKP2, RAC1, KRABD5, CEP131, RPS5, KANSL3, RPS23, ILF2, TOP3A, RPS2, ATP6V1C1, RPA2, NUP155, CHERP, MPHOSPH10,
MRPS14, FIP1L1, SPRTN, RPSA, RFC3, PKM, PYM1, GOSR2, DDX42, COG3, DARS1, PIK3C3, AFG2B, GAPDH, MRPL28, NLE1, CTDP1, MRPL45, HARS2, WDR77, MRPL38, KRR1, RAD9A, ADNP, DDX24,
NUP98, COPS3, CCT6A, ZC3H18, PDE4DIP, TERF2, BRF1, SMNDC1, TRAPPC4, RNPS1, SRP19, LETM1, ALG14, WDR74, COPS2, EXOSC7, YBX1, VARS1, VMA22, SNRPD3, SIN3A, AK6, LSM4, EXOSC5, CUL2,
DHX16, MRPL9, HAUS3, MED25, CDK2, SON, NUP62, BOP1, CEP192, IFT70A, TFAM, COQ4, FARSA, IPO13, TSEN54, PSMC1, NSMCE3, POLR1F, AKIRIN2, MRPL35, DCLRE1B, MRPS24, LRRC37A3, TBL3, DPH3,
INTS12, METAP2, UBC, THOC7, NPAT, MRPL14, MITF, PARS2, AP2S1, ASB4, PSMC4, NDUFS1, MRPL57, TTC1, PRPF3, EMC2, DMAP1, EARS2, PTK2, AQR, CYCS, CCDC86, PFN1, TUBGCP3, YEATS4,
DNAJC8, NDUFB4, CSNK2B, LCMT1, UQCRB, SF3B6, MVD, LCE1C, CENPN, HSD17B12, HSPA14, UQCRFS1, NUCLEOLIN, PDCL, PLA2G10, RPLP1, TPR, PDAP1, CYC1, PNPT1, NCAPD2, ALDOA, PPP1R15B, RTCB, FPGS,
CHMP7, ACTR2, WDR3, NDUFAB1, RGPD6, NUCB1, TUBA1B, AKR7A3, FXN, URI1, GALP, GTF3A, DDX18, THOC1, SPCS3, ZNF317, NSMCE1, MRM2, UPF1, RUMY2, SNAPC2, HMGCR, MMS19, EBNA1BP2, CEBPZ,
SNRNP40, UBE2H, POLR2K, BUB1, RBMXL1, SPCS2, ZNG1C, MRPL15, SSBP1, COX10, MTERF4, ATP5ME, BRD8, MRPL49, ATR, PHB2, ACTR1A, PAXIP1, RFC5, EIF2B4, PTPMT1, GTF2F2, TICAM2, ATXN7L3, MRPL50,
RRP15, HMGN2, NAA15, STARD7, AGAP5, THOC3, GTF3C2, COX17, HAUS8, SRSF1, GGTLC2, ANAPC1, BORA, UBA52, MRPL17, VPS13D, ATP5F1C, MCM6, WDR26, ZCRB1, ZEB2, CCNK, MRPL2, TOMM20, EMC4,
CHMP3, EIF3H, SLC39A10, MOCS3, MYO1H, RBAK-RBAKDN, ZNHIT3, RPE, SEH1L, MNAT1, RBM39, ARGLU1, SPDL1, SGO1, MRPL27, SYMPK, KRTAP4-2, CIAPIN1, CTR9, URM1, NCAPD3, PTCD3, ACLY, GTF2H1, SART3,
RPUSD3, VARS2, VPS37A, TUBGCP4, RRP7A, RPP38, NUP153, PXN, RAD17, SDHAF2, PI4KA, ZMYND8, RPTOR, RBBP6, ICE1, TAF10, HSPD1, PPIL2, LSM5, POLR2F, MAD2L2, TSPYL5, RPL41, CSTF3, QRSL1,
ARF4, SART1, ESF1, RRP36, SKP1, SEC16A, NAA40, CHCHD1, GTF2H4, LSG1, SLC33A1, ZC3H8, WDR73, GTF2E2, AGAP6, AAMP, MSTO1, NUBP1, RPL7L1, NDOR1, EWSR1, POP7, GRWD1, MRPL36, COX6C,
CTBP2, MRPL58, SETD1A, TIMM44, STIL, POLA2, RPL17-C18orf32, OR5K2, MRPL55, MRPS2, TPI1, MRPL20, LONP1, TRAPPC1, PPP2R3C, RPL28, ELAC2, CXXC1, CENPH, TMEM41B, SUMO2, LARS2, COX5A, NDUFAF3, ILK,
EIF4G2, METTL14, GNL3, TFIP11, PGS1, INTS7, UTP25, ATP5F1D, GNB1L, DDX47, DCTN3, PAF1, TRAIP, FOXD4L6, UQCRH, GOLGA6A, MRPL51, ARMC5, TMEM258, SRRM1, NDUFB3, POLR3C, KRTAP5-7, SDHB, GEMIN6,
TUBGCP6, MRPL4, TUBGCP5, KLC2, MRGBP, CRKL, DDX27, AQP7, PFDN5, AFG2A, NAA35, MSL1, AHCTF1, TUBB8, SMG7, CDC40, CEP85, RTTN, GPS1, CENPA, CWF19L2, NRBP1, TLN1, CBX1, RCC1L,
LENG8, NOM1, ZNF492, NDUFB8, MAD2L1, MTG1, XRN2, TIMM13, MRPL39, PCID2, NBPF15, UBAP1, ELOA, PAX3, UBE2C, RARS2, NOL12, NELFA, MRPS16, NDUFA8, ABCF1, DDOST, FAM86B1, NAF1, GRSF1,
INTS14, GAK, POLR3D, RBM19, UTP11, OR11H1, OR4F4, HCRTR1, PRPF40A, SRSF10, WAC, PPP1R11, KIF14, ZNF559, CFD, MFAP1, SEPHS1, NPIPB5, MED21, ISG20L2, TOPBP1, RCL1, ING3, ARRB1, EPN3,
ATP5F1E, STAT5A, NOPCHAP1, INTS2, STX18, MRPS35, DNAJC9, HSPE1-MOB4, FGF10, NCAPH, TTI1, METTL16, ZFP69B, RPAP3, MCM3AP, MRPL37, UBE2D3, MED26, ACIN1, DCTN2, TUBA3D, CAPZB, DNAAF10, LRRC37B, PPIL4,
CENPE, CHLSN, BRCA1, HOXC10, H3C13, MRPL13, MRPS25, ESS2, VMA12, NBPF3, AFG3L2, NUDC, AHRR, OIP5, MRM3, MED18, CDC26, LINC03124, RPUSD4, VPS51, TRPV3, MTRNR2L8, MCM3, TKT, TUBG1,
PRDM10, HGF, EEF1G, CMTR1, ZNHIT6, TPP2, TELO2, PSMD8, STRAP, URB2, NUBP2, ACTB, SEPHS2, NDUFC2, POGZ, MRPS22, MRPS27, TMED8, CHORDC1, DBF4, TGS1, USP39, GPAT2, BTBD9, PKMYT1,
TNNT2, RBM28, UQCRC2, EFL1, NSL1, MED28, LSM3, OR1D2, TFAP2A, QRICH1, GFM1, RNF40, FARS2, LARP1, MRPL54, YEATS2, MRPL19, BMP8B, INTS13, STON1-GTF2A1L, FOXN4, RNF214, MED10, TTC4, MRPS34,
RPN2, PAGR1, TTI2, CEP68, STX5, ZNF574, RARS1, AMD1, H3-3A, ATRIP, WTAP, TYMS, SETD2, ATF4, DHFR, ATP6V1H, VIRMA, AHCY, EIF4G1, CRTC3, TFB2M, RND1, THOC5, NSUN4, TIMM23,
SRPRA, ALG1L1P, XRCC5, NPM1, RPL36AL, COA7, ACTR1B, CYB5R4, YJU2B, INS, RPL26, MTRF1L, CDC73, AHCYL1, CCDC59, GSTM4, DIS3, ZCCHC9, GFER, DR1, EIF4B, PWP1, EP300, SDHA, COG2,
BCAR1, NPIPA1, AARS2, POLRMT, SRF, GOLGA8K, CWC27, SLC35B1, WDR48, CCNC, NDUFS2, FBXO42, NDUFS8, USP17L5, UBA3, CDK4, ZNF816-ZNF321P, GYS1, CCDC74B, CYB5B, FNTA, ZNF236, EXOSC9, ANAPC15, NPIPA5,
RPS7, NUP54, SEC62, POLR1H, SDHD, SLC4A5, PPP4R2, CDK11A, TBCE, ERCC2, PNN, METTL17, UXS1, SEC61B, PPP2R1A, NUP107, GJA3, SRRT, PPP1R12A, DDI2, MAD2L1BP, PPIA, BDP1, ATP6V1D, MCMBP,
MED24, PPIE, COASY, THG1L, PABPN1L, NAV2, MARCHF9, EXOC3, GPR3, NDUFB10, USPL1, SARNP, ALYREF, CTU2, ABCG1, TUFM, MED16, MED29, USP10, GEMIN7, DDX5, SMC5, MPI, UQCRC1, ZNF407,
HTR2B, TAF3, KEAP1, MRPL23, HMGB1, C19orf53, MRPS12, RPS19BP1, GSDMA, NBEAL1, DSN1, PRORP, CPSF3, PPP1R10, NOL7, CEP55, CDYL, PSME1, TSEN34, H2BC13, PMVK, RBBP4, POLD2, TRUB2, CINP,
SDHC, TPBGL, MRPL3, MED23, RAD51D, NDUFA11, MRPL46, MRPL32, FASTKD5, SPDYE2, TXNL4B, CPOX, SEC63, BOLA2, UTP23, OR2T5, ZNF254, CENPC, OVGP1, IDH3A, NBPF11, MIS12, CAND1, DDX19A, MRPS9,
CDK12, MST1, NFYC, RPS21, MRPS18A, SERBP1, TTF2, EXOSC1, SRCAP, COX15, WDR46, ATP1B3, DDX46, SYT15, NELFCD, IYD, CLSPN, STIMATE-MUSTN1, NDUFA6, GLE1, NUDT4, KDM2A, EXOC7, TRMT10C, AURKAIP1,
SEM1, SUGP1, SPRR2G, SPTLC1, TMEM184A, DNAJA3, PPA2, FTSJ3, RAC3, WNK1, ALX3, TRAPPC5, ZNF511, CDCA5, PDCD7, TACR1, TOR2A, FAHD2A, UBAP2L, CFDP1, SMC6, CHGA, RIC8A, LRIF1, INTS15,
COG1, DHX36, DNAJC11, CLK2, PMM2, TWNK, HOXD13, SMCHD1, SMAGP, SLC9B1, NDUFB2, IFNLR1, ATP5F1A, SLAIN2, NCKAP1, COX4I1, NDUFA2, SLC7A6OS, VRK1, SDAD1, WDHD1, PNISR, NOL11, OR8D1, HSF1,
EEF2KMT, CNOT2, SNRNP48, MTG2, HJURP, ACTR10, ANAPC13, NDUFB7, CRYGB, DDA1, MYBBP1A, COP1, MYBPHL, SMARCE1, NFRKB, TTK, EXOC4, FRG2C, CIT, RRP1, SHQ1, MRPL40, UBA5, GTF3C1, PRAMEF17,
YAE1, MICOS10, GSTT2B, RTF2, CLPS, GFPT1, EPOP, NPEPPS, H2BC4, GTF2A1, TMT1A, STRIP1, MANF, TXNRD1, OR8A1, XRCC3, PPP1R14B, UNC50, MRPL48, H2AC12, ATP5MG, LCE3A, MKNK1, NOP53, SLC7A8,
PCED1B, XRCC2, RPS27, PDS5A, COQ5, RTRAF, CTNNBL1, DCAF4, RGPD2, MMACHC, KAT5, DDX52, RARRES2, TPM4, STRN, RPAP2, ARPC4, FRG2, USP14, GNB2, INTS10, PIP5K1A, SCNM1, NDUFA10, PPY,
OGDH, KDM8, CYFIP1, PSAT1, ELP2, ETFB, CR1L, KIF20B, POP1, RNF123, SPDYE1, GEMIN4, HDDC3, H2BC17, COPE, NAGLU, ZNF133, RREB1, ZNF692, KANSL2, CRTC2, TOP1, IGSF3, CCNL1, ITGB7,
LAMTOR4, WSCD2, MTRFR, DFFB, BARD1, DOCK7, PSRC1, TMCO6, FBLIM1, RTF1, H2AC20, NDUFS3, TBC1D16, LSM11, RMI1, SDC1, NAA20, YME1L1, KCNC3, TRIP13, IMPDH1, OR6F1, SET, KLHL11, FAM120A2P,
CCIN, IGSF5, NKAPD1, RMND5A, NAPG, HLA-A, UNC45A, MRPS10, EHMT2, KNL1, KRT8, SRPRB, MED27, CHTOP, SLC39A5, GTF3C6, AGL, SLC25A10, MOGS, RBX1, OR2T3, OSTC, PDCD5, ZNF24, NHP2,
KMT5A, WBP1, RPF1, DDX6, GOLGA6L10, MRPL34, SINHCAF, POLG2
